Set: STK155799
Species: Homo sapiens
Database: Harmonizome dataset DeepCoverMOA Drug Mechanisms of Action
Link: https://pubchem.ncbi.nlm.nih.gov/compound/3601868
Set type: drug perturbation
Association: gene-small molecule associations by differential expression of gene following small molecule perturbation
Measurement: protein expression by mass spectrometry

High expression (98):
- CKM (creatine kinase, M-type)
- CELSR3 (cadherin EGF LAG seven-pass G-type receptor 3)
- KIZ (kizuna centrosomal protein)
- GUCD1 (guanylyl cyclase domain containing 1)
- PPP1R26 (protein phosphatase 1 regulatory subunit 26)
- KLF4 (KLF transcription factor 4)
- ARL4A (ARF like GTPase 4A)
- BCO2 (beta-carotene oxygenase 2)
- CECR2 (CECR2 histone acetyl-lysine reader)
- NEB (nebulin)
- FOXJ3 (forkhead box J3)
- ZNF814 (zinc finger protein 814)
- TSPAN4 (tetraspanin 4)
- STXBP6 (syntaxin binding protein 6)
- UBE2W (ubiquitin conjugating enzyme E2 W)
- TMEM184C (transmembrane protein 184C)
- DEPDC7 (DEP domain containing 7)
- SOCS2 (suppressor of cytokine signaling 2)
- ZNF618 (zinc finger protein 618)
- RABEP2 (rabaptin, RAB GTPase binding effector protein 2)
- RASSF2 (Ras association domain family member 2)
- ARID5B (AT-rich interaction domain 5B)
- ARL14EPL (ARF like GTPase 14 effector protein like)
- NDUFB8 (NADH:ubiquinone oxidoreductase subunit B8)
- RMI2 (RecQ mediated genome instability 2)
- FAT2 (FAT atypical cadherin 2)
- TIGD5 (tigger transposable element derived 5)
- LYRM1 (LYR motif containing 1)
- CYP24A1 (cytochrome P450 family 24 subfamily A member 1)
- METRN (meteorin, glial cell differentiation regulator)
- NMNAT3 (nicotinamide nucleotide adenylyltransferase 3)
- FAM221A (family with sequence similarity 221 member A)
- SLC6A9 (solute carrier family 6 member 9)
- REV3L (REV3 like, DNA directed polymerase zeta catalytic subunit)
- ZRANB1 (zinc finger RANBP2-type containing 1)
- RPS26 (ribosomal protein S26)
- GMCL2 (germ cell-less 2, spermatogenesis associated)
- AZGP1 (alpha-2-glycoprotein 1, zinc-binding)
- MRPL42 (mitochondrial ribosomal protein L42)
- SNAI1 (snail family transcriptional repressor 1)
- OSGEPL1 (O-sialoglycoprotein endopeptidase like 1)
- ZBTB8A (zinc finger and BTB domain containing 8A)
- GNB5 (G protein subunit beta 5)
- DNM1 (dynamin 1)
- COMTD1 (catechol-O-methyltransferase domain containing 1)
- GATA6 (GATA binding protein 6)
- SORT1 (sortilin 1)
- ZNF28 (zinc finger protein 28)
- B2M (beta-2-microglobulin)
- MBIP (MAP3K12 binding inhibitory protein 1)
- PEX26 (peroxisomal biogenesis factor 26)
- DIXDC1 (DIX domain containing 1)
- SLC38A9 (solute carrier family 38 member 9)
- EPHB3 (EPH receptor B3)
- TRIM44 (TRIM family member 44)
- CCDC112 (coiled-coil domain containing 112)
- LTBR (lymphotoxin beta receptor)
- HLA-B (major histocompatibility complex, class I, B)
- RNF13 (ring finger protein 13)
- KLHL25 (kelch like family member 25)
- DNAJB9 (DnaJ heat shock protein family (Hsp40) member B9)
- PMF1 (polyamine modulated factor 1)
- FHIP1A (FHF complex subunit HOOK interacting protein 1A)
- LRP1 (LDL receptor related protein 1)
- FKRP (fukutin related protein)
- POLR2I (RNA polymerase II subunit I)
- GPN2 (GPN-loop GTPase 2)
- ZNF431 (zinc finger protein 431)
- CDC42SE2 (CDC42 small effector 2)
- MLLT6 (MLLT6, PHD finger containing)
- RALGAPA2 (Ral GTPase activating protein catalytic subunit alpha 2)
- ZNF286A (zinc finger protein 286A)
- PLD1 (phospholipase D1)
- KSR2 (kinase suppressor of ras 2)
- SUGCT (succinyl-CoA:glutarate-CoA transferase)
- USP12 (ubiquitin specific peptidase 12)
- GATD1 (glutamine amidotransferase class 1 domain containing 1)
- ARHGEF39 (Rho guanine nucleotide exchange factor 39)
- XYLT2 (xylosyltransferase 2)
- BCORL1 (BCL6 corepressor like 1)
- COX20 (cytochrome c oxidase assembly factor COX20)
- ZNF714 (zinc finger protein 714)
- ZNF35 (zinc finger protein 35)
- FAM241B (family with sequence similarity 241 member B)
- UBXN2B (UBX domain protein 2B)
- OGG1 (8-oxoguanine DNA glycosylase)
- PDGFC (platelet derived growth factor C)
- ATN1 (atrophin 1)
- SON (SON DNA and RNA binding protein)
- ZNF460 (zinc finger protein 460)
- NEK6 (NIMA related kinase 6)
- LRRC20 (leucine rich repeat containing 20)
- TBPL2 (TATA-box binding protein like 2)
- S100A2 (S100 calcium binding protein A2)
- KCNAB2 (potassium voltage-gated channel subfamily A regulatory beta subunit 2)
- CDCA7 (cell division cycle associated 7)
- ATP8B3 (ATPase phospholipid transporting 8B3)
- AUNIP (aurora kinase A and ninein interacting protein)

Low expression (99):
- MCOLN2 (mucolipin TRP cation channel 2)
- ALPK3 (alpha kinase 3)
- C7 (complement C7)
- ENOX2 (ecto-NOX disulfide-thiol exchanger 2)
- SASH1 (SAM and SH3 domain containing 1)
- DENND4B (DENN domain containing 4B)
- SRSF8 (serine and arginine rich splicing factor 8)
- CCDC9B (coiled-coil domain containing 9B)
- MYZAP (myocardial zonula adherens protein)
- SAXO6 (stabilizer of axonemal microtubules 6)
- ZNF316 (zinc finger protein 316)
- METTL22 (methyltransferase 22, Kin17 lysine)
- NRP1 (neuropilin 1)
- RASGRP2 (RAS guanyl releasing protein 2)
- ZNF268 (zinc finger protein 268)
- AFAP1L1 (actin filament associated protein 1 like 1)
- FTL (ferritin light chain)
- WDR5B (WD repeat domain 5B)
- NEMP2 (nuclear envelope integral membrane protein 2)
- PKM (pyruvate kinase M1/2)
- DUOX1 (dual oxidase 1)
- DEAF1 (DEAF1 transcription factor)
- SH3BGRL2 (SH3 domain binding glutamate rich protein like 2)
- HLA-E (major histocompatibility complex, class I, E)
- MYH13 (myosin heavy chain 13)
- GJC1 (gap junction protein gamma 1)
- GXYLT1 (glucoside xylosyltransferase 1)
- MSL3B (MSL complex subunit 3B)
- BACH2 (BACH transcriptional regulator 2)
- KLK7 (kallikrein related peptidase 7)
- CCT6B (chaperonin containing TCP1 subunit 6B)
- PIGL (phosphatidylinositol glycan anchor biosynthesis class L)
- GTF2A1 (general transcription factor IIA subunit 1)
- RCAN1 (regulator of calcineurin 1)
- DST (dystonin)
- TSPAN33 (tetraspanin 33)
- CCDC158 (coiled-coil domain containing 158)
- ZNF16 (zinc finger protein 16)
- NAT14 (N-acetyltransferase 14 (putative))
- GLDC (glycine decarboxylase)
- RNF135 (ring finger protein 135)
- BCL3 (BCL3 transcription coactivator)
- MT2A (metallothionein 2A)
- ARG2 (arginase 2)
- IQCB1 (IQ motif containing B1)
- ALPK1 (alpha kinase 1)
- SMTN (smoothelin)
- OVCA2 (OVCA2 serine hydrolase domain containing)
- TFAP2E (transcription factor AP-2 epsilon)
- CYB5A (cytochrome b5 type A)
- AGTPBP1 (ATP/GTP binding carboxypeptidase 1)
- TMTC2 (transmembrane O-mannosyltransferase targeting cadherins 2)
- PBLD (phenazine biosynthesis like protein domain containing)
- MAP3K9 (mitogen-activated protein kinase kinase kinase 9)
- DDTL (D-dopachrome tautomerase like)
- STC2 (stanniocalcin 2)
- TACSTD2 (tumor associated calcium signal transducer 2)
- PIGU (phosphatidylinositol glycan anchor biosynthesis class U)
- RFX7 (regulatory factor X7)
- TMEM120A (transmembrane protein 120A)
- CASP4 (caspase 4)
- MVK (mevalonate kinase)
- GTF2A2 (general transcription factor IIA subunit 2)
- PROSER3 (proline and serine rich 3)
- EEIG1 (estrogen-induced osteoclastogenesis regulator 1)
- MED19 (mediator complex subunit 19)
- APLF (aprataxin and PNKP like factor)
- APOE (apolipoprotein E)
- RPAIN (RPA interacting protein)
- SLC67A1 (solute carrier family 67 member 1)
- ZNF22 (zinc finger protein 22)
- DPP4 (dipeptidyl peptidase 4)
- ZNF525 (zinc finger protein 525)
- SLC39A11 (solute carrier family 39 member 11)
- TMEM129 (transmembrane protein 129, E3 ubiquitin ligase)
- PRMT6 (protein arginine methyltransferase 6)
- SLC25A15 (solute carrier family 25 member 15)
- SLC6A17 (solute carrier family 6 member 17)
- BLOC1S3 (biogenesis of lysosomal organelles complex 1 subunit 3)
- AARS1 (alanyl-tRNA synthetase 1)
- TRIM7 (tripartite motif containing 7)
- MYO15B (myosin XVB)
- ADGRE2 (adhesion G protein-coupled receptor E2)
- ZNF721 (zinc finger protein 721)
- RINL (Ras and Rab interactor like)
- CGRRF1 (cell growth regulator with ring finger domain 1)
- MT1E (metallothionein 1E)
- SZT2 (SZT2 subunit of KICSTOR complex)
- ZNF337 (zinc finger protein 337)
- AGTRAP (angiotensin II receptor associated protein)
- SGSM3 (small G protein signaling modulator 3)
- PSMD4 (proteasome 26S subunit ubiquitin receptor, non-ATPase 4)
- PLXNB2 (plexin B2)
- PGBD2 (piggyBac transposable element derived 2)
- HGH1 (HGH1 cochaperone)
- TMEM263 (transmembrane protein 263)
- FKTN (fukutin)
- MIF (macrophage migration inhibitory factor)
- PNKD (PNKD metallo-beta-lactamase domain containing)
